LJP005 BT20 3H-AS-601245-0.12
Homo sapiens, Enrichr library LINCS L1000 Chem Pert

Set type: genes differentially expressed after treatment with a drug or compound
Resource: https://clue.io/

Up-regulated or higher (6):
- CA2 (carbonic anhydrase 2)
- CHN1 (chimerin 1)
- MEIS1 (Meis homeobox 1)
- MUC16 (mucin 16, cell surface associated)
- PRG2 (proteoglycan 2, pro eosinophil major basic protein)
- TENT5A (terminal nucleotidyltransferase 5A)

Down-regulated or lower (20):
CA12, FKBP11, KRT5, NTRK2, MTCL1, GLIPR1, TXNDC9, INSIG1, CD24, KRT14, NT5DC2, SCARB1, CDKN1C, KRT15, SERPINA1, DCK, GPX3, CLU, MET, CDKN2A
